Organism: Homo sapiens
Source: Enrichr library LINCS L1000 Chem Pert
Set type: genes differentially expressed after treatment with a drug or compound
Resource: https://clue.io/

Up-regulated or higher (54):
- CUL9 (cullin 9)
- ERLIN1 (ER lipid raft associated 1)
- ZNF132 (zinc finger protein 132)
- RPA2 (replication protein A2)
- RITA1 (RBPJ interacting and tubulin associated 1)
- ASRGL1 (asparaginase and isoaspartyl peptidase 1)
- MAIP1 (matrix AAA peptidase interacting protein 1)
- DECR2 (2,4-dienoyl-CoA reductase 2)
- MELK (maternal embryonic leucine zipper kinase)
- SLC27A3 (solute carrier family 27 member 3)
- HBB (hemoglobin subunit beta)
- API5 (apoptosis inhibitor 5)
- NREP (neuronal regeneration related protein)
- CROCC (ciliary rootlet coiled-coil, rootletin)
- CTSS (cathepsin S)
- PTPRC (protein tyrosine phosphatase receptor type C)
- CYP2W1 (cytochrome P450 family 2 subfamily W member 1)
- EML3 (EMAP like 3)
- RPAIN (RPA interacting protein)
- CTDP1 (CTD phosphatase 1)
- DVL1 (dishevelled segment polarity protein 1)
- HSPH1 (heat shock protein family H (Hsp110) member 1)
- ADH5 (alcohol dehydrogenase 5 (class III), chi polypeptide)
- IVD (isovaleryl-CoA dehydrogenase)
- MVB12B (multivesicular body subunit 12B)
- CALY (calcyon neuron specific vesicular protein)
- ATAD2 (ATPase family AAA domain containing 2)
- ARL2BP (ARF like GTPase 2 binding protein)
- GMFB (glia maturation factor beta)
- FBXO11 (F-box protein 11)
- NUDT21 (nudix hydrolase 21)
- CCL25 (C-C motif chemokine ligand 25)
- GJB3 (gap junction protein beta 3)
- HMOX1 (heme oxygenase 1)
- AKR1C1 (aldo-keto reductase family 1 member C1)
- ANK1 (ankyrin 1)
- SEC61A2 (SEC61 translocon subunit alpha 2)
- BSPRY (B-box and SPRY domain containing)
- IGHM (immunoglobulin heavy constant mu)
- ERBIN (erbb2 interacting protein)
- NOX4 (NADPH oxidase 4)
- POLG2 (DNA polymerase gamma 2, accessory subunit)
- CALU (calumenin)
- PPAN (peter pan homolog)
- BEX4 (brain expressed X-linked 4)
- APAF1 (apoptotic peptidase activating factor 1)
- COL8A2 (collagen type VIII alpha 2 chain)
- CDHR1 (cadherin related family member 1)
- DNAH9 (dynein axonemal heavy chain 9)
- HSP90B1 (heat shock protein 90 beta family member 1)
- IGF2BP2 (insulin like growth factor 2 mRNA binding protein 2)
- DICER1 (dicer 1, ribonuclease III)
- PROM1 (prominin 1)
- DYRK2 (dual specificity tyrosine phosphorylation regulated kinase 2)

Down-regulated or lower (39):
ABCB6, AOAH, ARID5B, ATF4, AVEN, BEND5, BMP7, CARMIL1, CCP110, CD33, CDK10, CEP57, CHKA, CRYZ, DENR, DNAH3, DRD1, DSN1, DSP, ECEL1, EIF2B3, EPB41L1, ERBB3, ERG28, HESX1,
HPCA, IDH2, IFNA2, IL1B, ILK, KXD1, LSM14A, NR3C2, NXT1, RC3H2, SLC35F2, TBC1D30, TOP2A, ZNF287

Set: CPC006 HEPG2 6H-BRD-K81473043-0.35
